# CPC006 PC3 6H-parthenolide-10.0

Organism: Homo sapiens
Source: Enrichr library LINCS L1000 Chem Pert
Set type: genes differentially expressed after treatment with a drug or compound
Resource: https://clue.io/

Up-regulated or higher (95):
- AASS (aminoadipate-semialdehyde synthase)
- ABCC3 (ATP binding cassette subfamily C member 3)
- ABHD2 (abhydrolase domain containing 2, acylglycerol lipase)
- ABR (ABR activator of RhoGEF and GTPase)
- ADRA1A (adrenoceptor alpha 1A)
- AICDA (activation induced cytidine deaminase)
- AKAP8L (A-kinase anchoring protein 8 like)
- AKAP9 (A-kinase anchoring protein 9)
- ALDOB (aldolase, fructose-bisphosphate B)
- AMT (aminomethyltransferase)
- AMZ2 (archaelysin family metallopeptidase 2)
- ANKRD12 (ankyrin repeat domain 12)
- AP3D1 (adaptor related protein complex 3 subunit delta 1)
- APLNR (apelin receptor)
- ARHGEF6 (Rac/Cdc42 guanine nucleotide exchange factor 6)
- ARID4B (AT-rich interaction domain 4B)
- ASXL2 (ASXL transcriptional regulator 2)
- ATF7IP (activating transcription factor 7 interacting protein)
- AURKA (aurora kinase A)
- AZGP1P1 (AZGP1 pseudogene 1)
- BAX (BCL2 associated X, apoptosis regulator)
- BNC2 (basonuclin zinc finger protein 2)
- BSPRY (B-box and SPRY domain containing)
- CAPN10 (calpain 10)
- CAPZA2 (capping actin protein of muscle Z-line subunit alpha 2)
- CASKIN2 (CASK interacting protein 2)
- CASP1 (caspase 1)
- CAT (catalase)
- CCDC25 (coiled-coil domain containing 25)
- CD81 (CD81 molecule)
- CD86 (CD86 molecule)
- CDC40 (cell division cycle 40)
- CDHR1 (cadherin related family member 1)
- CDV3 (CDV3 homolog)
- CEP97 (centrosomal protein 97)
- CLN3 (CLN3 lysosomal/endosomal transmembrane protein, battenin)
- COL1A1 (collagen type I alpha 1 chain)
- CREM (cAMP responsive element modulator)
- CRYGA (crystallin gamma A)
- CRYGC (crystallin gamma C)
- CUL9 (cullin 9)
- DICER1 (dicer 1, ribonuclease III)
- DNAI2 (dynein axonemal intermediate chain 2)
- EHD3 (EH domain containing 3)
- EP300 (EP300 lysine acetyltransferase)
- EPOR (erythropoietin receptor)
- EPS8L1 (EPS8 signaling adaptor L1)
- ERG (ETS transcription factor ERG)
- ERLIN1 (ER lipid raft associated 1)
- G6PC2 (glucose-6-phosphatase catalytic subunit 2)
- GAS2 (growth arrest specific 2)
- GATA3 (GATA binding protein 3)
- GBE1 (1,4-alpha-glucan branching enzyme 1)
- GRN (granulin precursor)
- GRTP1 (growth hormone regulated TBC protein 1)
- HADHA (hydroxyacyl-CoA dehydrogenase trifunctional multienzyme complex subunit alpha)
- HEBP1 (heme binding protein 1)
- HIGD1B (HIG1 hypoxia inducible domain family member 1B)
- HLF (HLF transcription factor, PAR bZIP family member)
- HLTF (helicase like transcription factor)
- HNRNPF (heterogeneous nuclear ribonucleoprotein F)
- HSP90B1 (heat shock protein 90 beta family member 1)
- HSPH1 (heat shock protein family H (Hsp110) member 1)
- IFNA2 (interferon alpha 2)
- IGF1R (insulin like growth factor 1 receptor)
- IGHM (immunoglobulin heavy constant mu)
- IL16 (interleukin 16)
- ITGB1BP1 (integrin subunit beta 1 binding protein 1)
- ITGB3 (integrin subunit beta 3)
- KCNA6 (potassium voltage-gated channel subfamily A member 6)
- LAP3 (leucine aminopeptidase 3)
- LINC00115 (long independently transcribed non-coding RNA 115)
- LOXL1 (lysyl oxidase like 1)
- MELK (maternal embryonic leucine zipper kinase)
- NREP (neuronal regeneration related protein)
- PHGDH (phosphoglycerate dehydrogenase)
- PMVK (phosphomevalonate kinase)
- PTK2B (protein tyrosine kinase 2 beta)
- PUDP (pseudouridine 5'-phosphatase)
- RAB5A (RAB5A, member RAS oncogene family)
- RAP2A (RAP2A, member of RAS oncogene family)
- REX1BD (required for excision 1-B domain containing)
- RFPL2 (ret finger protein like 2)
- RITA1 (RBPJ interacting and tubulin associated 1)
- SQOR (sulfide quinone oxidoreductase)
- STIMATE (STIM activating enhancer)
- TAF4 (TATA-box binding protein associated factor 4)
- TAFAZZIN (tafazzin, phospholipid-lysophospholipid transacylase)
- TLCD3A (TLC domain containing 3A)
- TMEM258 (transmembrane protein 258)
- TWF2 (twinfilin actin binding protein 2)
- UBE2C (ubiquitin conjugating enzyme E2 C)
- ZNF586 (zinc finger protein 586)
- ZNF783 (zinc finger protein 783)
- ZNHIT2 (zinc finger HIT-type containing 2)

Down-regulated or lower (99):
ADCY9, ADSL, ALDH3B1, ALG12, AMACR, APMAP, ARID5B, ART3, ATF1, ATF4, ATP2A3, AURKA, BAHCC1, BAIAP2, BBS10, BHLHE40, C6orf62, CACNA1I, CALHM2, CALML5, CAPNS1, CAPRIN1, CARMIL1, CD27, CD7,
CDC14B, CDK16, CDK5RAP3, CEP85, CLDN7, COBLL1, COL4A3, CPOX, CTNNA1, CYSLTR2, DDX3X, DLEC1, DNAH6, DNAJC22, ELAVL1, ENPP1, ETF1, FAM149B1, FBRS, FGA, FGFR2, FRY, GFAP, GOLGA2, GZMK,
HBB, HBS1L, HCN2, HLA-DRA, HNRNPH3, HPCAL4, HUNK, ID4, IDH3A, IFT74, IGFBP1, IPO13, KCNJ16, KIAA0509, KIF18B, KLK13, KRT31, L1CAM, LINC01565, LPCAT4, LPGAT1, MAP3K12, MAPKAPK2, MFSD1, MTCL1,
NNT, NOS3, NPR1, NPY4R, NUS1P3, OGDH, OXA1L, P2RY14, P2RY2, PHKB, PREPL, RAC2, RBCK1, RECK, SHTN1, SPAG7, STAT5B, TACC2, TMEM106C, TMEM230, TNIP1, ZNF10, ZNF821, ZNF83
